# MCF7 FASUDIL 1ΜM 24H

Organism: Homo sapiens
Source: Enrichr library Sciplex Drug Perturbation Signatures 2025
Set type: genes differentially expressed after treatment with a drug or compound
Resource: https://jaspar.elixir.no/

Up-regulated or higher (499):
ABAT, ABCA2, ABCC3, ABHD2, ABL2, ACAP2, ACBD3, ACD, ACIN1, ACTG1, ACTR2, ACYP2, ADAMTS19, ADCY8, ADGRG6, ADGRL1, ADIPOR2, AGPAT3, AHCYL1, AKAP10, AMBRA1, ANAPC11, ANKRD28, ANO10, ANXA2,
AOPEP, AP1S3, AP2S1, APBB2, APPBP2, ARHGAP10, ARHGAP26, ARHGAP35, ARHGAP5, ARHGEF3, ARID4A, ARIH1, ARL15, ASAH1, ATL3, ATOSA, ATP5MJ, ATP6V0D1, ATXN2, ATXN7, AVL9, BABAM2, BACE1, BAZ2B, BCAR3,
BCAS1, BCAS3, BCL2L1, BCR, BICD1, BICRAL, BIRC6, BMPR1A, BMPR2, BRAF, BRF1, CA12, CA4, CACNG4, CALR, CAMK1D, CAMK2G, CARMIL1, CAV1, CBL, CC2D1A, CCDC125, CCDC142, CCN5, CCND3,
CCS, CCSER1, CD151, CDC42BPA, CDCA4, CDH15, CDH18, CDK13, CELF1, CENPB, CEP128, CEP15, CERCAM, CERS4, CHKA, CHN1, CHST11, CLASP2, CLIC4, CLPX, CLU, CMBL, CMSS1, COL4A5, COL5A1,
COX5B, CPA6, CPSF1, CRABP2, CSNK1G2, CTCF, CTNNA3, CTTNBP2NL, CUEDC1, CUL2, CUX1, CYB561, CYBA, CYFIP1, DAAM1, DCAF11, DCAF5, DCAF7, DCTPP1, DDI2, DDX46, DEPDC5, DHX57, DIP2B, DLGAP4,
DNAJC5, DNAJC8, DNMBP, DSTYK, DTNA, DTWD1, DYNLL2, EEF1A2, EHMT1, EIF2AK2, EIF3G, EIF3I, EIF4EBP2, EIF4G3, ELOB, ENAH, EPB41, EPHA4, EPS15, ERC2, ETNK1, EXOC6, FAM13B, FAM222B, FAR1,
FARSA, FBXO28, FBXW11, FGF12, FHIP1A, FHIT, FLNA, FLNB, FNBP1, FOXJ3, FZD6, G3BP1, GALNT6, GAPDH, GATAD2B, GDE1, GGPS1, GIPC1, GLB1, GNPDA1, GNPTAB, GOPC, GPC6, GRB2, GRHL2,
GSR, HACD3, HDAC8, HDGF, HEATR1, HECTD1, HECTD4, HELZ, HIGD2A, HIP1, HIVEP3, HM13, HMOX2, HSP90AB1, HSPA1A, HSPA5, HSPB1, IFI6, IGBP1, IGFBP4, IGFBP5, IL10RB, IMMP2L, INO80, INPP4B,
INVS, IPO7, IQANK1, IRS1, ITCH, ITGA3, ITGAV, JMJD1C, JPT1, KIAA1549, KIF13A, KLHL8, KMT2A, KRT18, KRT19, KRT8, LARP4, LCOR, LDHA, LDLRAD4, LGALS3, LGALS3BP, LMAN2, LMAN2L, LMBR1,
LMX1B, LPCAT1, LRCH1, LRMDA, LRP1B, LRP5, LRSAM1, LSM4, LTAP1, LTBP1, LURAP1L, MACROD2, MAD1L1, MAGT1, MALRD1, MAP2K2, MAP4K4, MAPKAP1, MBOAT7, MDM2, MDN1, METTL2A, MFSD8, MGP, MLLT10,
MMAB, MMS22L, MREG, MRPL13, MRTFA, MRTO4, MSI2, MTCH2, MTF2, MYCBP2, N4BP1, N4BP3, NAA15, NAALADL2, NBEA, NBEAL1, NCAM2, NCKAP5, NDUFS5, NECAB1, NFAT5, NFATC2IP, NICOL1, NLN, NOL11,
NOP58, NOTCH2, NPAS3, NRBP1, NUP210L, OCIAD1, OPA3, OSBPL10, OSBPL9, PA2G4, PACS1, PAN3, PANK2, PATJ, PAWR, PCYOX1, PDCD6, PDE7A, PDIA6, PFN1, PHACTR4, PHB2, PHKB, PIAS1, PITPNB,
PKN2, PKP4, PLEKHA5, PLEKHH1, PLEKHH3, PLXDC2, PMEPA1, PMP22, POGZ, POLA1, POLR1D, POMGNT1, POMP, POTEF, PPDPF, PPIF, PPL, PPM1D, PPM1G, PPP1CA, PPP1R13B, PPP1R9B, PPP2R5E, PRICKLE2, PRMT5,
PRXL2A, PSMB7, PSMD1, PTBP2, PTGES3, PTK2, PTPN13, PTPN14, PTPRK, PUM3, QKI, RAB11FIP3, RAB22A, RAB29, RACK1, RAN, RAP1B, RAP1GDS1, RB1CC1, RBBP6, RDX, RERE, RETREG3, RHOBTB3, RNASE12,
RNF150, RNF24, RNPEP, RPL18, RPL18A, RPL19, RPL28, RPL29, RPL30, RPL36, RPL39, RPL7, RPL8, RPP38, RPRD2, RPS12, RPS14, RPS16, RPS17, RPS21, RPS29, RPS5, RPS7, RPS9, RTN4,
S100A10, S100A11, SACK1B, SASH1, SCD, SDC4, SEC61A1, SELENOI, SEM1, SENP1, SERINC3, SERP1, SERPINA3, SET, SFTPA2, SH3BP5, SH3GLB2, SH3YL1, SHB, SIL1, SLC16A6, SLC25A1, SLC25A30, SLC25A43, SLC33A1,
SLC35E3, SLC38A10, SLC8A1, SLX4IP, SMARCA4, SORCS1, SOS1, SPATS2, SPTSSB, SQSTM1, SRPK2, SSU72, STARD10, STC2, STK39, STRN3, SUSD4, SYNJ2BP, TACC3, TAF1B, TAF8, TANC2, TANK, TAOK1, TBC1D16,
TBC1D5, TCF7L2, TEAD3, TENM3, TENT2, TET1, TEX14, TIGAR, TIMP1, TKT, TLK2, TMCC1, TMCO1, TMEM127, TMEM178B, TMEM41B, TMEM64, TMEM65, TNRC18, TOPBP1, TRA2A, TRERF1, TRIM56, TROAP, TSC22D1,
TTLL10, TUBA1B, TXN2, UBA52, UBC, UBE2D2, UBE2N, UBE2R2, UBE2Z, UBL3, UBL4A, UBR5, UCK2, UPF3B, UQCC2, USP13, USP34, VARS1, VPS13A, VPS53, VPS54, VPS72, WDR20, WNK1, WWC3,
WWTR1, XIAP, XKR6, YIPF4, YWHAE, YWHAG, ZBTB44, ZCCHC7, ZFHX3, ZIC1, ZMPSTE24, ZMYND11, ZNF146, ZNF217, ZNF292, ZNF407, ZNF43, ZNF592, ZNF609, ZNF618, ZNF638, ZNF721, ZRANB3, ZZZ3

Down-regulated or lower (499):
NCEH1, TRIM33, LMNA, MAP3K11, GAPVD1, MAP4K5, GNB1, AFDN, SDC1, PPP2R5C, TBC1D12, MBTPS1, SLC1A5, KPNB1, PCDH7, KDM3B, GREB1, RXRA, MLEC, DAPK3, MARK2, PCNT, ACBD5, ATG7, TRIM28,
PRC1, KPNA2, GNA12, UVRAG, TLN2, COP1, KDELR1, SPTBN1, USP32, TPX2, NRIP1, ASPM, NEK7, TFRC, C5AR2, EIF2S3, XPR1, ENO1, PNISR, PRAG1, SYNE2, GTF3C1, BTBD9, SRRM1, LDLR,
PARD6B, NR1D2, SSBP2, STK24, SYT10, DSPP, NRP1, RNASE3, SDF4, RPL13A, FBXO42, LNPEP, SLC16A7, TAX1BP1, AFG2A, RPS24, CENPP, RAB10, ADCY9, CTNND2, NT5C2, ZNF800, CALCR, DYNC2I2, COX6C,
LRPPRC, MYBL1, SMC4, RNGTT, LONRF2, TSR1, BCLAF1, SEMA3C, SYAP1, ACBD6, RPL36A, RPN1, CLTC, MICU2, PPM1E, PIK3CB, RPS6KB1, SRSF4, RMND1, EEF1D, URB1, BAG1, TTC28, CAPNS1, SPPL3,
ATXN1, ITSN1, TRPM7, RPL7A, DNAH14, PCBP3, ATP2B1, DYM, MACF1, SPATS2L, RABGAP1, UBR2, FRS2, LRR1, RSL1D1, YWHAZ, CREBBP, ATP8B1, NOP56, SLC44A2, SLC9A2, EVL, TPR, MTRFR, H3-3B,
VPS13C, MAP7, CD81, TMBIM4, BCL2, CDPF1, PRRC2C, EGR1, YME1L1, UBN2, FAM217B, MBTD1, MSH3, TMTC2, REST, SLC25A24, PTPRG, ZC3H4, PPP2R2A, SCAPER, TM7SF3, PKD1, HMGB1, PRKCA, AGAP1,
TM7SF2, NUP35, CAPN7, TAPBP, DOCK5, NUP88, GPATCH2L, ATF5, THRAP3, CERS6, PAFAH1B1, CCT2, SIPA1L3, SAMD1, MYB, NCOR1, BRIP1, RAB2A, PRRT3, ASH1L, SYTL2, NEBL, ARHGAP1, ZC3HAV1, CHD9,
TET2, NAP1L1, WDFY3, HS3ST3A1, MACC1, FOXK1, JPT2, NTN1, ADCY1, HSP90AA1, MTSS2, DDX6, AKAP13, FREM2, TBC1D32, ATAD2, NIBAN2, MPHOSPH9, POLR1A, ZSWIM6, CATSPERB, UBB, ACACA, ZCCHC2, RPS6,
RPS8, FNBP4, CLDN3, CSNK1G1, UPF2, GNGT1, VPS51, HCFC1, ABCA5, THSD4, ZMYND8, MYO5C, EXOC4, PABPC1, VPS13B, CREB3L2, SLC24A3, ENOSF1, RPL4, HMGN1, RPS2, HELLS, ARPC1B, CYP20A1, ADD1,
PTPN1, PTPRJ, ENSA, LRIG1, BTRC, KIF20B, PIGL, RPL14, UGDH, GTF2F1, SRRM2, URI1, SERGEF, ESYT2, GSE1, KHSRP, BCL9L, GCC2, PLXNB2, ADPGK, CA8, H1-10, GCN1, CAMK2D, KAT6B,
HNRNPM, TOMM20, GOLGA2, TMBIM6, SS18L1, DEK, SGMS1, DSCAM, PREX1, TBC1D14, SEC62, DIP2C, FOXO3, GPATCH8, ATRNL1, NUP62, GNAQ, RBM28, PPM1H, PIP4K2A, RBM47, GABPB2, RSF1, MYOF, FZR1,
FCHO2, SSR1, GSK3B, NR2F2, RBM3, NMD3, TRAPPC9, MTPN, ZKSCAN1, FTO, NOS1AP, ITGB4, CLDN7, RTN3, NCOA3, TOP1, TOP2A, SREBF1, CANX, UBAP2, NUCKS1, MAN1A2, TBC1D9, RAD23A, LPGAT1,
ERBIN, LUC7L3, ANKRD11, NFE2L2, SH3BGRL, PERP, SPPL2A, BRI3BP, CHEK2, LRBA, PRP4K, KMT2C, PRRC2B, BRD1, XBP1, TMOD3, BTBD7, E2F7, COX8A, AKAP9, RUNX1, MAP3K20, NPDC1, TULP4, GLCCI1,
MED13, STAG2, MKI67, MYO5B, HS6ST3, GFRA1, SYT1, FTH1, EZR, GMDS, TXNDC11, TSPAN14, MAPK1IP1L, FOXP1, MBD5, MON2, KDM3A, WAPL, PCLO, PDS5B, ITGB1, GNA14, NQO1, MLPH, SIAH2,
ZNF652, DHX9, CENPF, ARID4B, BANP, HNRNPA2B1, LRRC58, RPS18, SREBF2, LARP1B, TPD52, MED13L, ANP32B, MAN2C1, TMEM150C, GNPNAT1, DLG1, ILF3, SLC38A1, GOLGA4, PRKCI, TOP6BL, SHANK2, ARHGAP32, NR3C1,
SMARCB1, MAP3K2, MAP3K3, TPM1, SMARCD2, HUWE1, PBRM1, FBXL18, PIK3R1, RSRP1, ERCC6L2, NIPAL2, SMURF1, B4GALT1, SIDT1, SEC16A, THEM4, HOMER1, HSP90B1, ERBB3, TMEM87A, RABL6, TK1, PRSS23, DNAJC7,
MAP4K3, POC1B, GATA3, BAZ1B, HNRNPD, FOXO1, CLSTN2, ANAPC16, NEDD9, CELSR2, DICER1, KDM2A, RAB6A, ESR1, RNF19A, ALCAM, TLK1, GPATCH2, LARGE1, PRR11, LCORL, EXOC6B, ISG20L2, RRBP1, ANKLE2,
ARHGEF11, NEO1, KATNIP, SULF2, SNX14, PTBP3, ABHD3, EPHB4, STX8, ELAPOR1, SCCPDH, ESRP1, PRKCSH, SNX8, TRIM37, MGAT4A, AK1, XRCC5, SBNO1, NALF1, ZNF91, HDGFL3, SGCG, VMP1, FGF13,
SRGAP1, RFWD3, SLC12A9, VGLL4, CADPS2, EPHA6, IMMT, ATP9A, RET, WWOX, SPTLC2, FXYD3, RABEP1, SDK1, IBTK, SNU13, TFF3, NRCAM, ST8SIA4, TFF1, ACTN4, GAK, SUPT16H, CSDE1, SLC7A2,
TCEAL4, MIDEAS, DHRS7B, ACSL3, TPD52L1, RPS19, PCED1B, RNF130, TJP1, IGF1R, HIF1A, EPB41L2, ELP2, LAMP2, SLC39A11, RERG, EP300, JARID2, PITPNC1, THBS1, LLGL2, EEIG1, EMP2, ELOF1
